# Cell-essential genes in LC-1/sq

Organism: Homo sapiens
Source: BioGRID ORCS
Library: Human CRISPR Library v.1.1 (CRISPRn, knockout, Cas9)
Format: Pool, negative selection
Genes scored: 17995
Analysis: BAGEL
Hit criterion: Score.1 (Bayes Factor) > 0.0
Study: Behan FM (2019), PMID 30971826

Genes with a Scaled Bayesian Factor (BF) greater than 0 were identified as fitness genes (hits) for this cell line in this CRISPR screen. The modified BAGEL analysis computed gene-level BFs by the sgRNAs by averaging them instead of summing them. A 5% FDR threshold was used.

Hits (1176):
HSPA9, LSM3, ADSL, RPL6, WDR33, RPSA, PRPF31, DTYMK, CCT3, RPS12, FAU, TUBB, WDR43, KIF23, PAFAH1B1, NIFK, CDK1, GPN2, SF1, POLR1F, SRSF3, ANAPC10, PPWD1, BANF1, NARS1,
CDC7, NAA50, POLR2D, YRDC, YARS1, UBL5, UBA52, THOC2, SRP54, SNRPG, SNRPF, SNRPE, SNRPD3, SNRPA1, SMU1, SF3B5, SF3B3, SF3B6, SF3A3, SARS1, RUVBL2, RPS4X, RPS3, RPS29, RPS28,
RPS19, RPS18, RPS15A, RPS15, RPS14, RPL5, RPL37A, RPL36A, RPL34, RPL32, RPL30, RPL3, RPL27A, RPL26, RPL23, RPL18A, RPL17, RPL15, RPL13, RPL11, RGPD6, RAN, RAD51, PSMD6, PSMB4,
PSMA6, PSMA3, PSMA1, PRPF38A, PRPF19, POLR2K, POLR2B, POLR2A, POLD1, PLK1, PLGLB2, PKMYT1, PHF5A, ORC6, NPIPA5, SNU13, LSM5, LRR1, KIF11, H2BC7, FAM86B1, EIF3B, DTL, DHDDS, CTDP1,
CDC27, CDC16, BCL2L2-PABPN1, ATP6V0D1, ATP6V0C, ABCE1, PMPCB, SPC24, IARS1, KIF18A, RPS8, RPS20, CSE1L, CKAP5, RPS23, TRNT1, ATP2A2, ACO2, DHX9, PPP4C, POLR3B, RPS21, PUF60, AURKB, SNRPD1,
PPIL2, POLR2F, XAB2, POLR2C, PHB2, ERH, NEDD8, TOP2A, SLC4A7, ESPL1, RPAP1, DNAJC9, POLR3A, ATP6V1A, PHB1, SRSF7, PSMA2, GSPT1, WEE1, RPA3, COPB2, PRELID1, DHFR, CLP1, PSMB5,
PSMC3, MYC, CARS1, AQR, WDR1, RBX1, EIF1AX, EIF3A, SRP19, HAUS4, SEC61A1, EGFR, GTPBP4, TRMT112, MFAP1, MED6, PCNA, MAT2A, TCP1, HARS1, ACTR10, RPS11, HNRNPK, MARS1, CENPM,
EIF4A3, FARSB, TICRR, MCM2, YJU2, RANGAP1, DYNC1I2, EIF2B2, SPC25, CRNKL1, LTO1, CPSF3, VCP, SOX2, MAD2L1, RRM1, PSMD3, RPL8, CCT6A, NUTF2, SNUPN, VPS28, HAUS1, CIAO3, XRCC6,
TMED10, ATP6V1B2, CDC23, RTF2, MED4, RBMX, LSM2, PGAM4, BIRC5, DAD1, MED11, MCM7, CNOT3, RPL24, TUBGCP4, NUBP1, RBM14, DBR1, MAK16, VPS25, CWC22, KARS1, NDUFC2-KCTD14, COPB1, TUBA1B,
MUC20, SKP1, PSMB6, HMGCS1, SNRPB2, SRSF2, RPA2, CPSF6, CCNK, EIF3F, QARS1, LARS1, RCC1, TRAPPC8, PRELID3B, INTS11, LSM4, SFPQ, ARIH1, B3GNT2, SART3, WDR77, NPLOC4, PSMG4, NOP58,
PSMB1, INTS9, PRMT1, TRAPPC3, GGTLC2, CENPK, AARS1, EIF3CL, RPP21, ERCC3, CENPE, SPOUT1, CHEK1, NEDD1, TUBGCP2, SUPT16H, RPF2, RPL21, EXOSC9, TUBG1, GUK1, TSLIG1, BUB3, RPS24, GINS1,
RPLP1, RPL7A, CHAF1B, PTPN11, EEF1A1, ALG2, POLR2H, SACM1L, PSMD12, FPGS, COX17, TARS1, RBM39, PFDN6, UPF2, SPCS3, SSX4, ALYREF, RPL19, CCT8, RPS7, RPL36, CDC45, PPP2CA, EIF3D,
TERF1, DUT, MDN1, EFTUD2, CENPW, PSMA7, TTC27, MED28, MTBP, PSMB2, PSMA5, GTF2B, UBR4, RPS16, CTR9, KRT86, CDC123, PTPN23, EXOSC6, SEC13, NFE2L2, SNRPB, ZNHIT2, PSMB3, TFIP11,
IPO11, ALG1L1P, ELOC, EEF2, SNW1, RRM2, DONSON, GTF2E2, BCAS2, NSF, EIF2B4, NOP56, DDX20, IGBP1, DMAP1, RSL1D1, EXOSC4, SNRNP25, ARL2, RPLP2, MED22, RPS27A, SEH1L, PSMD11, THOC7,
U2AF1, SRSF1, HAUS3, RPL10A, BRF2, RPS5, FIP1L1, NUS1, POLR3H, EPRS1, MZT1, MCM6, DHX15, DYNLRB1, LSM7, WDR70, RBBP4, CENPN, HJURP, PSMC6, TBC1D3F, ISCU, PTP4A1, MRPS21, PSMD14,
KPNB1, EXOSC7, RACK1, TXNL4A, DARS1, PRIM1, ACTR2, CDC5L, VARS1, CCT2, POP5, SUPT6H, LUC7L3, POLE, CHMP2A, ATP1A1, RABGGTB, ECD, RPA1, POLA2, PSMC2, KIN, U2AF2, SNRPD2, UBE2I,
MCM5, CCNA2, TUT1, SF3A2, EIF3I, COPA, UROD, SF3A1, RPL14, PSMD1, FARSA, SBDS, LCE1E, RBBP6, NAPA, PSMC4, UFD1, SF3B2, ARCN1, H2BC3, RUVBL1, RPL31, ALG11, THOC3, SCFD1,
PSMB7, ALG1, CSNK1A1, RPL18, NOP16, RPS9, PRPF39, MT1E, UPF1, GARS1, SNAPC4, CDK9, RPL4, POLR2L, PPP1R8, LCE2A, AAMP, ATP6V1H, POLR3K, TSR2, TONSL, XRCC5, USP39, MTHFD1, TUBGCP3,
TSG101, H2BC9, RPL7, OGT, RPS2, COPS6, ELL, BUD31, RPS13, RFC5, SMC4, TBL3, MED14, NUDT21, EIF1, MTREX, HAUS7, RBM17, EIF2B3, TRIAP1, PWP2, EIF3G, PRC1, DHX37, CHKA,
SPDL1, RARS1, POLR1C, CCT7, ALDOA, RPE, TBCD, GMPPB, NUP50, SKA1, NAA38, SGO1, SEC61G, ANAPC1, TUBA1C, NAA15, MCM4, THOC5, EXOSC3, UTP15, PSMD13, MRPS10, ATP6AP2, ZPR1, EIF6,
RRN3, TANGO6, DYNC1H1, MED27, RPL13A, DDX10, COPS5, HSPE1, HEATR1, DDX39B, DDX54, COPZ1, KANSL2, NUP160, PFDN2, NUP93, SSU72, EIF2S3, GART, ATP6V1G1, HNRNPH1, YAE1, CFLAR, BCLAF1, CDK2,
CDT1, CLNS1A, ATP6V1D, UXT, TRIM37, DDX18, IMP3, DDX47, RHEB, SLC25A3, MED31, SDE2, TAF6, CENPC, KRR1, INTS4, SAP18, CDCA5, RPLP0, TTC1, PSMD4, ATXN10, MAX, SOD1, ATP5PB,
ELP4, TIMELESS, PCBP1, CDC20, SON, GLMN, POLE2, NAMPT, DKC1, ATR, CTNNBL1, ANKLE2, SNAPC2, PTPA, CPSF2, CHMP6, PYROXD1, NRF1, PRPF38B, PMF1-BGLAP, NUP155, CSTF3, DDB1, UBA1, PPP1R10,
GRPEL1, SLU7, TRAPPC1, ISCA1, CFAP298, MEPCE, U2SURP, SRSF10, INCENP, PRPF8, BIRC6, POLA1, POLR2I, H2BC4, PSMD10, H3C13, UBE2L3, MIS12, MCM3AP, CENPA, GPN1, SF3B4, MRPL41, CHERP, DDOST,
PMPCA, POLR2E, MRPL55, BRAT1, CAPZB, OPA1, PPP1R15B, SUPT5H, WDHD1, PKM, DHX16, RACGAP1, PGAM1, SNAPC3, GTF2E1, TRAPPC11, NCBP2, NUP133, EXOSC2, GINS4, TOPBP1, TRPM7, GPKOW, NVL, RPL7L1,
MVD, DBF4, UBE2M, PDCD7, RAD17, USP5, DHFR2, SLC7A1, PPP2R1A, EIF2B5, MPHOSPH10, CUL3, WDR82, NUFIP1, CDK7, DCTN5, PMF1, FBXO5, RPS6, RIOK2, KRTAP5-10, RPAP2, XRN2, DIMT1, NDUFB9,
ANAPC4, GTF2A2, UMPS, RPP14, ETF1, RFC3, SYS1, PSMG2, VPS37A, GGPS1, NDUFB3, PLK4, GNL3, PDPK1, DNAJC17, RAE1, VIRMA, CRCP, GINS2, RPL23A, CMPK1, HNRNPL, UTP20, RPL38, PDSS1,
PRPF18, NRBP1, PLRG1, IPO13, KAT8, MTG2, PRPF3, HAUS5, JMJD6, ZNF207, ABT1, POLR1B, ANAPC5, SNAPC5, ELOB, DDX5, SMG1, UBB, HAUS6, GEMIN5, NRDE2, PPIL4, SART1, PFDN5, CIAO2B,
VDAC1, PSMG3, GMPS, LETM1, BUD23, MMS22L, FAM32A, COX19, TUFM, LTV1, CACTIN, DDX11, HGS, DNM1L, RNGTT, ATP6V1E1, RASA4, CDC37, CLSPN, TNPO3, ATP5F1A, NDUFA1, ISCA2, TIMM13, URI1,
CCNH, SENP6, NDUFA6, DNM2, NCAPG, ARMC7, NUF2, GNL2, RIOK1, H2AC14, USP8, ACTG1, POLR3C, NOTCH2NLA, NDUFA8, FBXW11, TRAPPC5, PIK3CA, RPL12, NSL1, LCE1A, EIF4A1, POMP, RNPC3, DUXA,
DEXI, PRPF6, GOLGA6A, PES1, CHAF1A, SRBD1, USP10, WARS1, PDRG1, MCM3, SMC1A, PREB, RPL27, WDR46, STX18, RPL22, RPL35A, PISD, RINT1, C1QBP, ZBTB35, RNF113A, CDC73, HMGCR, DNAJA3,
YBX1, MRPL34, CCT5, RPL28, TUBGCP5, C12orf75, SSRP1, ATP6AP1, DEFB103A, HCFC1, COG3, ZBTB11, HNRNPM, MLLT3, BRD4, YWHAE, RBM25, NUP205, ELP3, KNL1, EIF2S1, NAA10, GOLGA8M, RPL35, NDUFB7,
POLR3F, WDR75, NAT10, LCE1F, TARDBP, DCTN6, PNPT1, GEMIN8, SNRNP27, EIF3C, PRPF40A, NDUFAB1, PRAMEF2, MED30, AHCTF1, ERCC2, RAD51C, INTS12, VPS18, H2AC17, NCBP1, WDR36, RPL37, TRRAP, HTATSF1,
SOD2, MFN2, UQCRFS1, BCS1L, MRPL43, WDR3, TBCB, NSA2, SLC39A7, RFC2, GPN3, RAB1A, SNF8, YWHAZ, TFRC, DDX46, CYCS, PDCD11, SNRNP40, UQCRC1, OSGEP, POP1, EXOSC8, AMD1, NPAT,
THAP1, ZCCHC9, ANAPC2, DSN1, POLR2G, NUP98, MAD2L2, NUP85, MARS2, CENPI, BRF1, DDX56, NOL8, MED26, FNTA, GAK, THG1L, MAGOH, ABCB7, SLBP, RRP1, WDR12, CDK11A, POLD3, PCID2,
SNAPC1, PSMD2, ISY1, TRMT5, OIP5, PPP4R2, TOMM40, COPS8, NOPCHAP1, ORC1, RNMT, YTHDC1, ODF1, ESS2, PSMA4, PABPN1, MED7, SUPV3L1, PPP1R11, NUBP2, POTEM, PNN, ATP6V1F, BTAF1, PCF11,
SIN3A, CCNC, INTS3, EIF2S2, MED17, DCP2, NOL10, ATP5F1D, MIEF1, SFSWAP, POM121C, SRSF6, OARD1, SLC9B1, ARPC4, SMC2, UBE2N, B3GNT5, DPH3, GEMIN4, WDR25, STAG2, NAIP, MRPS34, GTF2IRD2B,
SPCS2, THOC1, NHP2, FAM153B, CDC42, RPP38, CRKL, LDHA, PSMC1, PSG2, GEMIN7, ACTL6A, MVK, NDC80, UBE2S, SLC35A2, SKP2, RBM8A, CHCHD4, MRTO4, CDC6, TUBGCP6, ZC3H13, GAPDH, MTOR,
IMPDH2, USPL1, LLPH, KCMF1, GRB2, FKBP1A, TP53RK, TCERG1, KRTAP4-8, TIMM44, AK6, NFS1, KRTAP9-4, MICOS10, CLASRP, BCCIP, DDX51, BRIX1, DDX28, TTI1, NSMCE4A, EIF5, NIP7, FLVCR1, GNB1L,
UTP6, MED20, RAB7A, TMEM183A, BNIP1, DDX23, ARPP19, SNRNP200, NUP43, GPHRA, RABL2A, EAPP, KRTAP4-2, CPSF1, TRIM49D1, ZNF320, WDR7, BORA, GMNN, MRPL16, IARS2, SDAD1, RAD21, TIMM9, GTF3A,
NDUFB10, MCRS1, ZNG1A, 729574, EIF1AD, RBM10, MRPL37, UBTF, SRSF11, RRS1, BOP1, TMA16, GBF1, CSNK2B, UBA6, UTP4, SKA2, NUDT4, CAD, EFL1, PAM16, RAMAC, KRTAP4-11, LGALS9C, NUP107,
SPDYE1, LYRM4, ABCF1, FAR2, ZNF492, FCF1, CXCL2, SRRT, DROSHA, WTAP, ZNG1C, MT1B, EFNA3, ACIN1, PRMT5, RCL1, FAM91A1, PPP1CB, CCT4, POLD2, SMG6, SETD1A, LCE2D, RILP, COG1,
NUP214, RAC1, ZNF141, MRPL23, EWSR1, GGTLC1, SEM1, DHX8, HAUS8, COPS2, NUP88, HNRNPC, PRAC1, UBA3, PHAX, H2BC8, EIF3J, APIP, IDH3A, RRP9, DDX3X, COQ2, SANBR, ATG14, SEC16A,
BANP, MRPL47, SACK1D, INTS6, TOP1, NDUFC2, HNRNPA1, CCDC86, TIPIN, AP2M1, MRPL36, HAUS2, HSPA5, PSMD7, MRPL48, POLR3E, NDUFB1, NASP, NELFA, H2BC11, SUGT1, ALG13, TRA2B, ATIC, POP4,
TXN, UBE2Q1, DGCR8, STX5, PSMC5, TSR1, ALG5, NLE1, COX6B1, SYMPK, OTOP1, NOP14, SNRNP70, AFG2B, SMC3, GOT2, IGF1R, ATP5MG, MRPS14, NMD3, BUB1, IDI1, AVP, RPUSD4, ZNF431,
NDUFB8, MRPL18, RTF1, HEPN1, LCE2C, MRPL39, ZNF407, ADSS2, GOSR2, CCDC59, ATP6V0B, DDX1, MRPL35, IL36B, FDX2, SF3B1, UBE2NL, CTCF, RFC1, LAS1L, SUDS3, PTMA, CPSF4, NANS, COX7B,
TPTE, PFAS, LRRC37A3, GTF3C1, VCX, CLCC1, ATP5F1C, POLRMT, UGCG, MRPS33, UNC50, SRPRA, BTF3, AP1S2, NOL7, MRPS18A, AFG3L2, MED18, BET1, ARFGEF1, MMS19, RAB24, MIB1, MRPL28, MRGPRX1,
GNL3L

Cells: LC-1/sq (Lung Squamous Cell Carcinoma Cell Line)
Setup: Timecourse, 14 Days
Phenotype: cell proliferation
